kawain
Homo sapiens, DSigDB

Evidence: expression signature from Connectivity Map microarrays

Down in HL60 cells (1):
- APP (amyloid beta precursor protein)

Down in MCF7 cells (10):
BLTP2 CFDP1 CYP1B1 LINC00273 LOC613037 NPIPB11 NPIPB3 NPIPB4 NPIPB5 TRMT2B

Up in MCF7 cells (2):
AP1S1 IFIT1

Down in PC3 cells (3):
- CYP1B1 (cytochrome P450 family 1 subfamily B member 1)
- PSME4 (proteasome activator subunit 4)
- USP10 (ubiquitin specific peptidase 10)

Up in PC3 cells (2):
- APP (amyloid beta precursor protein)
- TAF15 (TATA-box binding protein associated factor 15)
